Organism: Homo sapiens
Source: Harmonizome dataset LINCS L1000 CMAP CRISPR Knockout Consensus Signatures
Set type: gene perturbation
Association: gene-gene associations by differential expression of gene A following perturbation of gene B
Measurement: gene expression by L1000 assay

Increased expression (250):
CHKB, HS2ST1, PCP4, PROM1, TIMM22, TXNDC9, SIRT3, DLK1, CLDN3, FABP1, CCNA1, TMEM158, CDC20, CDCA4, SERPINE2, SNCA, LEFTY1, PCSK1N, CDKN1B, COMMD8, PITX3, FGFR3, ABCC4, LSM5, CEMIP,
IRX5, BPHL, CRYL1, HERPUD1, IPO13, ZNF329, RGS4, NRGN, TMEM38B, MICAL2, SYNGR3, PTPRD, FST, ATP8A1, GLDC, PRPF4, CLCA1, CCND2, SLC3A1, DDAH1, TUBA1A, PSPH, MAP7, CEBPA, SSX2IP,
ASRGL1, PTGS2, ABCB1, MXRA7, RORA, PBLD, SLC25A15, GPA33, PKM, TSNAX, DIRAS3, POMZP3, SKIC8, ECI2, NPTX1, ESR1, ZDHHC4, EAF2, NVL, ADCY1, KCNJ16, PPBP, DEFA6, CCL5, PRUNE2,
AKAP7, NOX1, PHACTR1, SLC15A2, METRN, SCG5, SLC35A3, CIT, ABAT, HBD, NEFM, NPY, AOC1, ADD3, P3H4, EIF4E, NEFH, PNMA8A, SLCO4C1, FAM162A, DNMT3B, LRRC19, GSTM3, NSG1, CHIC2,
OSBPL8, SLC47A1, MFAP3L, RUBCNL, PPM1H, GLB1L2, ANXA6, LMNB1, TENT5C, PXMP2, DCK, SPRED2, LRP4, MCM6, DACH1, PSD3, VIL1, PAK1, HTRA1, NMU, PCCA, SLC26A3, HEPH, UGT2B17, SLC2A4RG,
PLGRKT, UGT2A3, SEC23A, VDAC3, TSPYL5, GFAP, UBB, ZNF606, CDH17, TARP, DEGS1, RAP1GAP2, SPOCK1, ATP6V1D, ZG16, KLF10, MTARC1, CDH1, CD2, CD8A, GCAT, EMX2, NSL1, PF4, RNF43,
SATB2, COG2, PUF60, NIPSNAP2, PPM1B, KBTBD11, CTH, APOBEC3B, ACSM3, DEAF1, LDOC1, MLLT3, ADGRA3, COPS4, GGH, HSD17B8, CXCL14, FKBP3, TOB1, NFE2, MUC2, AMACR, AFP, ESD, LSM2,
SIRT5, CD320, THYN1, RPS4Y1, GSS, DEFA5, DLGAP5, CCNI, DNMT3A, NPM3, C1orf54, DNAJC12, MYB, NINJ2, MAP2K6, TCEAL1, DCXR, LYRM4, MED7, ZBTB10, NAT2, SERPINI1, PECR, GDF3, DHCR7,
CBX3, ZNF226, ICA1, CYFIP2, RRAS2, KIF1A, MAD2L1, LAGE3, TSPYL4, ZCCHC10, TTC19, RPA3, PCYOX1L, TFPI2, RWDD2B, LTBP1, GNAO1, CD3D, AKR7A2, HMGN4, CDX2, RNASE6, NELL1, PAQR3, MLF1,
PPP3CB, MT3, HMGB3, RAMP1, SMC1A, ACAN, SIGIRR, HAL, GPN1, ASB13, ZDHHC14, METTL9, CKS2, MAMLD1, MEP1A, CLEC11A, LXN, NME4, HBS1L, AKR7A3, CSPG5, RLIG1, PPP1R2, NPC2, GLB1

Decreased expression (249):
FABP4, ADH1B, AKAP12, CAV2, FIS1, CAV1, SSBP2, AKR1B10, TCTA, KRT17, TACSTD2, CSTA, KRT7, S100P, LUM, CYP4B1, PSCA, CD36, CD40, S100A8, EMP1, IFI16, TGM2, KRT13, IFI27,
COL14A1, HSPB8, CFH, ITGA6, COL15A1, DCN, NEAT1, DNAJA3, S100A9, ADIRF, TNFSF10, APOL1, PPARG, GPRC5A, XIC, GNAI1, C1S, VWF, RGCC, MAGEA3, PDZD2, MMP1, CYB5A, ACKR3, RHOBTB3,
EGFL6, EZR, ALDH3A1, RBMS1, FXYD3, TNFAIP2, SEMA3C, LHFPL6, ALDH1A3, C1R, CCN2, ANOS1, ANXA1, CHST15, C1QA, PALMD, SRSF1, CD163, TENT5A, ATF3, TMEM45A, MME, TMEM176B, AZGP1, MEIS2,
COL1A1, IL1RN, RARRES2, CD14, IRS2, CES1, DAPK1, CDH5, VSIG4, ECM2, ALDH1A1, HK2, SNAI2, S100A2, LY6D, LIMCH1, ADIPOQ, LAMA2, PPL, SERPINB3, ANXA10, CP, GPX3, ADAM10, SCD5,
SULT1C2, OGT, RDX, SERPINB5, MTUS1, ZHX2, PNISR, PNN, ABLIM1, CD93, AKR1C2, C3, F13A1, CLEC2B, SERPING1, EPHA2, ADGRL2, TMEM100, SOX4, HHEX, POLDIP2, KRT23, GNG11, CEACAM6, ACSL1,
LAMA4, ZDHHC6, GATM, PRKCD, EPB41L3, FMO2, ITIH5, CHRDL1, CLU, RNASE1, MYOF, PPFIA1, GBP1, SPRR3, INSR, GPR87, FLT1, OGN, AEBP1, DUSP5, SOD2, MIR22HG, AMOTL2, ADAMTS5, PPP1R3C,
CFD, HNMT, CCL8, GOLGA8A, LCP1, RIN2, LRRC32, SASH1, L1CAM, COL4A2, MS4A4A, SPTBN1, LOC105375355, MYO1B, ORM1, STOM, DAAM2, PODXL, JAK1, KRT14, CDC37, C1QB, COPA, CSRP2, THBD,
BIK, MGLL, PIAS1, FOSB, COL1A2, AIM2, SH3BP4, EMCN, ANO1, SIK1, TCIM, ATP6V1C1, COXFA4L2, AOX1, CANX, IGF2R, CCND1, CYP1B1, TCF12, RFTN1, COL3A1, CCL2, RPL10, ELL2, STAT6,
MX2, DEPP1, GPNMB, CD55, KLK6, NPIPA1, EGR2, LAMB3, G0S2, FN1, CTNNA1, FRY, KRT18, PLIN1, GPATCH8, BHLHE41, SERPINB4, KYNU, SERPINB9, DOCK9, ADM, TFAP2C, SERPINB2, RGS5, SETD5,
PCSK5, CXCL5, HSPA1A, PKD1P1, KLF6, BHMT2, SLC6A14, MAFB, MXI1, ANXA2, PMP22, HP, DMTF1, BMP2, MSMB, TTC17, EFEMP1, CXCL10, HPGD, PILRB, CD164, IRS1, PTGER4, CHST11

Gene list: MBNL2
muscleblind-like splicing regulator 2. This gene is a member of the muscleblind protein family which was initially described in Drosophila melanogaster. This gene encodes a C3H-type zinc finger protein that modulates alternative splicing of pre-mRNAs. Muscleblind proteins bind specifically to expanded dsCUG RNA but not to normal size CUG repeats and may thereby play a role in the pathophysiology of myotonic dystrophy. Several alternatively spliced transcript variants have been described but the full-length natures of only some have been determined. [provided by RefSeq, Mar 2012] (NCBI Entrez Gene Database, 10150)
Link: https://ncbi.nlm.nih.gov/gene/10150
